Gene list: Rifaximin_HepG2/C3A
Species: Homo sapiens
Database: Harmonizome dataset Tahoe Therapeutics Tahoe 100M Perturbation Atlas
Description: Rifaximin perturbation in HepG2/C3A cell line (Tahoe Therapeutics)
Set type: drug perturbation
Association: gene-drug perturbation associations by differential expression of gene following drug perturbation
Measurement: gene expression by RNA-seq

Increased expression (100):
FNDC3B TF HSP90AB1 SPTBN1 C3 RALGAPA2 HIVEP2 PLOD2 AFDN HSP90AA1 TNS1 RPL7 CAMTA1 RBM39 RB1CC1 ELL2 DTNA DSCAM TOP1 APLP2 INSIG2 EPS8 HNRNPA2B1 ACTR3 PPP1R15A
HELZ ZNF292 EIF4B MDM2 MYO1B EPB41L2 NGLY1 KTN1 PTBP3 TBL1XR1 GOLGA4 PCBP2 ID2 YTHDC1 GBE1 SESTD1 UBA6 HNRNPU PCGF5 VEGFA PICALM IGF2BP2 ZEB1 GMDS HNRNPA1
PTK2 SNX9 LCOR EIF3A PABPC1 LRRTM4 DNAJC5 DYRK1A UBR4 HOOK2 PPP2R2A PLEKHA1 ATRN CTNNA1 GFPT1 RBM25 ESYT2 NCKAP1 COLEC11 DIAPH1 KIF1B NFATC2 KDM6A NAMPT FHIP1A
CDC27 PGK1 SMC5 RPS18 ARF4 RICTOR AGAP1 NPTN NUP58 ANXA5 FMNL2 ARHGAP12 RREB1 OLA1 DDIT4 WAC CCNY GSE1 HNRNPR P4HA1 TRA2A ASCC3 SUCO MAPK6 PTPN12

Decreased expression (100):
IGF2, SERPINE1, MT2A, APOB, IGFBP1, GAPDH, TPT1, EHBP1, ITGA2, TIMP1, FN1, NKD1, TMSB10, APOA2, GPC3, SERPINA3, TM4SF1, GPC6, NPAS2, MAML2, PTCHD4, RPL37A, DCBLD2, FTL, SLC38A2,
RPS19, RPS6, ACSL4, FOXP1, OSMR, LOC112694756, RPS24, GNB1, ACTN4, FRMD5, SPATS2L, GNAS, EGR1, RPL34, AKAP12, RPL37, ACTG1, RPS8, BCL2L1, ITPR2, KIZ, ZMYND8, PEG3, RPL32, RPL19,
RPL31, KRT18, TNFSF14, ZBTB20, GPAM, MBNL3, ARL5A, SNTB1, ITGAV, DLC1, IMMP2L, IGF1R, RPL23, ATP1B1, RPS27A, SORL1, DNAH17, KRT23, RPL4, ANKRD1, PDGFB, NFE2L2, BPTF, DDX5, A2M,
RPLP1, ZFHX3, RPS29, ASPH, LMCD1, HMGA2, HSPA5, IER3, STAT1, RPL35, PDLIM5, RNF213, FAM107B, RPS14, RPL38, RPS25, TRIM26, CDK6, KLF6, GCC2, TPM1, ARHGEF18, RPS11, PLCB1, RPS27
